Organism: Homo sapiens
Source: Harmonizome dataset LINCS L1000 CMAP Chemical Perturbation Consensus Signatures
Set type: small molecule perturbation
Association: gene-small molecule associations by differential expression of gene following small molecule perturbation
Measurement: gene expression by L1000 assay

Increased expression (188):
ITGB5, TUBG1, RNF31, ZNF629, STK25, CKAP5, LALBA, MCM3, GTF3C5, CDC42BPB, PA2G4, RAB3B, SMARCC2, MAPK7, HSP90B2P, MAB21L4, CARM1, RAD54L2, ARID1A, TRAM2, NF2, RUFY1, PITPNA, FHOD3, SRSF4,
MAP3K4, CELF1, RUFY2, LIMK2, LMNA, NUP62, APEH, TCOF1, BRD7, SOX13, MC4R, MCM3AP, BAZ2A, HSD17B1, CNDP2, PPRC1, GAA, SLC6A2, PRKD1, POLM, RPAP1, MDC1, SOX18, TRIM26, SETDB1,
WNK1, SOX12, NUDC, TMEM109, SRRM2, ZMPSTE24, USP22, YLPM1, SCRIB, KCNB1, MFGE8, SNRPA, RASSF7, TP53BP1, ZNF839, PRRC2A, CACNG4, ZMYND8, GAPDHS, AP2M1, VARS1, BCAN, PIGZ, GNB5, LARP4B,
GLDC, PTPN18, HELZ, ENO1, CSNK2B, CYP3A5, NOP56, CEP250, MOGS, DCAF7, FSCN1, RHO, SLC9A8, PHACTR4, SCAF11, NECTIN1, LGALS13, ADGRL2, ATP10A, IMPDH2, NSD1, ZNF217, PRSS50, ASAP1, SPON1,
PADI3, STX16, RPP38, LGALS14, CACNA1C, C14orf93, HOOK1, RBM10, CHSY1, LARP1, SPOCK1, HCG9, KIF13B, SEC14L1, PRKD2, CASKIN2, PTBP1, ADNP, CLK2, GBF1, FASTKD4, KCNJ10, EPB41L2, CTDNEP1, YEATS2,
SH2D2A, NCOA6, KCND2, ASRGL1, DDX42, NTSR2, EPS8L2, GFM1, SPINT1, WT1-AS, MYDGF, GARRE1, NCOR2, TUBB6, TTI1, ZNF337, CPSF1, TNK2, SETD1B, PRELP, NECTIN2, SEZ6L2, TRIM27, FOXO1, ICMT,
TRIP10, SH3BP4, MDN1, TACC2, BTBD18, EIF3B, PLOD3, SMG5, PPM1G, OR1A2, BPTF, ADAM29, BICRA, AP3B2, TERF1, MSLN, GPC1, ITGA3, NCAPD3, RNPEP, CCT3, CLN6, POLL, KMT2B, CHD8,
PNOC, TMEM74B, EMX1, PLXNC1, GAREM1, IVD, ALMS1, STAP2, BMS1, KCNH6, SLC16A5, RUNX1T1, ACIN1

Decreased expression (180):
ANKRD49, SOD2, ICAM1, BIRC3, ATG12, LGALS8, LTB, ZNF253, SNX3, INTS12, CXCL2, TNFAIP3, LDAF1, ANO10, HPGDS, CCRL2, ISCU, AIMP1, RELB, RHEBP1, FTL, CD83, CXCL8, FYB1, VAMP4,
RPL23AP7, SPRING1, IL1RAPL1, ATRAID, CD3D, DAPK2, KRT34, LY96, NDUFB2, TSPAN15, ENSA, LIPF, GPN3, EVI2A, MRPL49, TMEM38B, C1orf54, CYP20A1, ABHD5, LYZ, LPAR2, MANBA, POLR2C, CCL20, IFT20,
BIRC2, RARRES1, UBE2D3, CYB5R4, SETMAR, NXT2, GIT2, ITGB3BP, GSR, PJA1, UBE3C, CERT1, CRBN, CSRP2, KRT38, YPEL5, CA11, DIO3, SH3BGR, ARL1, MTRF1, ANAPC13, PPP1R2, BCL11B, SCARB2,
AMPD3, PIK3IP1, ATP5MJ, HIKESHI, CD68, RPL7A, CCDC15, DCAF17, FAM32A, UGCG, MYL12A, CSTA, ALDH2, CD34, ZNF571, XPNPEP3, NR2C2, NFKB1, IL6, PUS7L, CREM, SELE, RPL34, COX7B, MED21,
GALNT12, SGCB, NCF4, KRT33A, SLN, COQ10B, LSM3, LTF, MORF4L2, PHYHIP, TRMT2B, MGAT4A, WNT16, TCEAL9, RLIG1, RYK, COX7A2, MAPKAPK5-AS1, BLVRB, PREPL, FOXF1, TMEM126B, PRPS1, ZNF345, RETN,
MRPS33, HP1BP3, LCN2, CACYBP, CGGBP1, PPIA, SPATS2, CLEC2B, CHMP5, LAMTOR3, NPC2, IKZF5, HAND1, BPI, OSTM1, ZNF639, AP3S1, AIF1, STXBP1, ICAM4, PLPP3, CDK5, TAC3, RGS2, RABEPK,
GSTM4, SSX3, COMMD3, LARP6, PDK1, ARHGAP12, CLU, TMEM50B, GTF2A1, ICAM3, RNF125, CTSK, RAB28, CAMP, ATP12A, NRAS, NDUFAB1, DERL2, GKN1, SCRG1, TIMM8A, ZNF140, MAP2K6, ACTR6, MPC1,
CEACAM8, BRAF, QTMAN, GOSR2, MED28

Set: BRD-K67126097
